# Srsf3-Flox Hepatocytes Aav-Cre Aav-Gfp GSE133398 1

Organism: Mus musculus
Source: Enrichr library RNAseq Automatic GEO Signatures Mouse
Set type: genes differentially expressed between conditions of a GEO RNA-seq study

Up-regulated or higher (250):
Cfb, Gm14416, Herc6, Cxcl1, Steap4, Zbp1, Fam13a, Fn1, Snx7, Pdlim5, Palld, Sh2d4a, Msrb3, Cd99l2, Sephs2, A1cf, Tcaf1, Ugt2b1, F11, Selenop, Zfp970, Depp1, Tcim, Rarres2, Serpina12,
Ifitm3, Ppp1r42, Ghr, Vnn3, Ugt2b35, Ifih1, Palmd, Hp, Fga, Mamdc2, Alcam, Zfp949, Gm28848, Rlf, Ugt1a6b, Mrtfb, Slc7a2, Tnfaip3, Apoa4, Pglyrp2, Cyp2j6, C1s1, Ikbke, Hnmt, Ddc,
Dgat2, Icam1, Acat3, C130074G19Rik, Gbp6, Phf11d, Oasl2, Apon, Tec, F9, Rarres1, C3, Pygl, Spats2l, Pnrc1, Colec12, Ifnar2, Tm4sf4, Sntb1, Lrg1, Serpina7, Kynu, Cd2ap, Cdh17, Gvin1,
C1s2, Slc44a3, Mfsd6, Plscr1, Pik3c2a, Dixdc1, Atp8b1, Mgam, Ugt2a3, Hamp, Tgtp1, Cp, Ugt2b34, C4bp, Ccdc122, Fnip1, Ccng2, Psd3, Tor2a, Maob, Bnip3l, Gbp2, Dhx58, Cd44, Fah,
Lrrc3, Asah2, Alg14, Fgfr2, Bhmt2, Clmp, Nrg4, Iigp1, Bhlhe40, Rorc, Zfp947, Ccpg1, Adtrp, Ptprk, Serpinb6b, Shroom1, Tpra1, Dlg1, Scd1, Cited2, Ccdc90b, Dhrs3, C6, Elovl7, Nrg1,
Ifit3b, Clu, Orm1, Agmo, Slc4a4, C1ra, Mtmr11, H6pd, Trim7, Lcn2, Cyp7b1, F10, Pparg, Slc35a1, Bicc1, Gvin2, Apof, Ifi44, Orm2, Ahr, Abcb4, Echdc3, Akr1c12, Stra6l, Gbp3,
Vwa5a, Epb41l5, Fndc3a, Nrn1, C4b, Dusp10, Fgb, Gvin-ps4, Irf7, Ccser2, Pik3r1, Saa4, Gsdmd, Arhgap29, Rnf217, Tjp3, Ext1, Aadac, Ccl2, Gbp9, Slc16a2, Saa1, Cyp4v3, Selenbp1, Asb13,
Egfr, Cldn1, Birc3, Cldn4, Pklr, Wfdc21, Cadps2, Nck1, Igfbp1, Plpp3, Sult1d1, Smoc1, Dusp16, Nat8f2, Phldb2, Rnf144b, Hgfac, Ddx60, Gphn, Ivl, Plce1, Prg4, Dapk2, 2200002D01Rik, Rhobtb1,
Nudt12, Ces1g, Prxl2a, Arg2, Abca8a, Stap2, Ces1f, Inhba, Kif21a, Fmo5, Etfdh, Samd9l, Apcs, Nfkb1, Parp14, Cpb2, Cd14, Pzp2, Ugt2b5, Zfp820, St6gal1, Mbl2, Vcl, Dennd2b, Serping1,
Frk, Abca8b, Unc13b, Gstm2, Ugt2b36, Pdzrn3, Saa3, Lpp, Hsd17b13, Iftap, Ccl9, Sorbs2, Cdo1, Rab32, C2, Lpin2, Tfpi2, Crp, Gsap, Lbp, Lmcd1, Aldoc, Fgl1, Lrch1, Gprin3

Down-regulated or lower (250):
Cdk2, Adcy7, Plaur, Ppp1r12c, Plekho2, Krtap5-4, Cyb5r1, Mcm3, Mtf1, Arhgdib, Sfn, Niban1, Rgcc, Dnmt1, Cyp4b1, Pcsk4, Eid3, Atad2, Cyp4f18, Rgs10, Ndufa12-ps, Osm, Gm1979, Meiosin, Ckap2,
Klf4, Bag3, Sema7a, Mcm2, Dll1, Zfp36l2, Rap1gap2, Rab26, Lig1, Hspa1a, Incenp, Rap2b, Slc1a5, Chaf1b, Cyp46a1, Sack1g, Ckb, Gm21680, Gtse1, Bspry, Lmnb1, Odc1, Dnah2, Gm10842, Urb1,
Nrip3, Klhl6, Mcm10, Def6, Mafk, Cyth4, Mdc1, Hsp90aa1, Gm8334, Cdc6, Mid1ip1, Tincr, Loxl3, Gm21083, Gm9758, Impdh1, Aoc2, Sipa1l2, Rpp25, Crip1, Irx1, Hsph1, Ccp110, Prpf3, Atg2a,
Utp14b, Mcm5, Rrp12, Inpp5d, Sde2, Epcam, Espl1, Fermt3, Usp36, Sgk1, RP24-152F23.5, Alyref, G6pdx, Slc7a5, Dhfr, Nppb, Ccdc134, Phgdh, Zfand2a, 5031410I06Rik, Mcm7, Mthfd2, Soat1, Dhx8, Epop,
Eeig2, Rnf223, Adrb1, Tedc2, Speer4a2, Trpv2, Fyb1, Socs3, Marcksl1, Slbp, Kifc5b, Ucp2, Cfap43, Slc23a3, Ikzf1, Tnfrsf19, Marcks, Mybl2, Gngt2, Ppif, Hspa1b, Igsf6, Wipf1, Dusp2, Pmaip1,
Nolc1, Speer4e2, Pidd1, Procr, Adgre5, Nes, Cryab, Gm17019, Adcy3, Rrp9, Piezo1, Brd2, Wdfy4, Ccne1, Dffb, Cdc20, Msl2, Lpxn, Slc4a11, Oxct2b, Syne3, Cwc25, Best2, Hspa2, Fosl1,
Rbm38, Dntt, Ccdc88b, Ccnf, Tex19.1, Klhdc3, Calhm2, Gm9845, Dock11, Slc35e4, Nanos1, Slc9a5, Fasn, Wfikkn1, Efr3b, Grhl2, Nefm, Ggn, Zar1, Ptprs, Ptgs1, Pnn, Cyp1a1, Ccne2, Clec4d,
Srsf2, Arc, Dok7, Dusp5, Speer1c, Ppp1r15a, Slc38a1, Timp2, Cdkn1a, Arhgap30, Kcnh4, Cmtr2, Rrad, AB124611, Ier5, St6galnac2, Map2k3, Cdc45, AK010878, Eng, Hey1, Esm1, Speer4d, Galnt6, Prrt3,
Gm5067, Ube2s, Fmnl1, Ddah2, Eno1b, Hck, Ttll13, Hid1, Cyp2b10, Krt16, Syk, Nucleolin, Mybbp1a, Ezr, Krr1, Fam111a, Ttll3, Tmem45a, Speer4a3, Rcc1, Gm12896, Samd11, Serpinh1, Mcm4, Ulbp1,
Notch1, Xrcc2, Dock2, Hexim1, Vav1, Cdt1, Orc1, Gzmm, Pkn3, Plau, Sack1d, Pip4k2b, Nckap1l, Gsn, Vamp3, Pcna, Snrpa, Fam209, Kcnk5, Tent5c, Psat1, Gm4735, Col11a2, Rgs2, Hcls1

Study: GSE133398
